Gene list: Genes Down-Regulated In HD Markers In Human Caudate Nucleus (HG-U133B) E-AFMX-6
Species: Homo sapiens
Database: Enrichr library HDSigDB Human 2021
Study: E-AFMX-6
Set type: gene signatures collected for Huntington's disease research
Resource: https://www.hdinhd.org/

Genes (545):
AAK1, ACHE, ACOT7, ACTL6B, ACTN1, ACTN2, ACTR3B, ADAM23, ADAMTS3, ADARB1, ADCY1, ADCY3, ADCY9, ADD2, ADGRB2, ADGRB3, ADORA2A, AGAP2, AMPD2, AMPH, ANO3, AP1AR, AP1S1, AP3B2, ARG2,
ARHGAP32, ARHGAP44, ARHGDIA, ARHGEF9, ARPP19, ARPP21, ATP1A3, ATP2A2, ATP2B1, ATP2B2, ATP2B3, ATP5MJ, ATP6V1A, ATP6V1G2, ATP6V1H, ATP8A2, ATRNL1, B3GALNT1, B3GNT2, B4GALT6, BAIAP2, BCL11A, BCL11B, BCR, BEX1,
BEX2, BSN, BSPRY, BTBD8, BUB1B-PAK6, CA11, CA12, CACNA1A, CACNA1D, CACNA1I, CACNA2D3, CACNB2, CACNB3, CACNB4, CACNG3, CACNG4, CALB1, CALM3, CALY, CAMK1G, CAMK2B, CAMK4, CAMKK2, CAMKV, CAMTA1,
CAP2, CBARP, CCDC88C, CDC40, CDC42, CDC50A, CDH12, CDH6, CDHR1, CDK5, CDK5R1, CDK5R2, CDKN2D, CDR1, CDR2, CGREF1, CHGB, CHL1, CHMP3, CHN1, CHRM3, CHST15, CISD1, CIT, CKMT1A,
CKMT1B, CLASP2, CLCN4, CNKSR2, CNNM1, CNR1, COCH, CRYM, CSRNP3, CX3CL1, CYP46A1, CYRIA, DACH1, DCLK1, DCPH1, DCX, DDN, DEAF1, DENND1B, DGKB, DGKI, DIAPH2, DIRAS2, DKK3, DLG2,
DLG4, DLGAP2, DLGAP4, DMTN, DMXL2, DNAJC12, DNM1, DOCK3, DPP6, DPY19L2, DPY19L2P1, DPY19L2P2, DPYSL4, DRD1, DRD2, DUSP8, DYNC1I1, ECPAS, EEF1A2, EGR1, EGR3, EGR4, ELOVL4, EML1, ENC1,
ENTPD3, ENTPD6, EPCAM, EPHB6, ETV1, EVL, EYA1, F12, FAM149A, FAM216A, FAM3C, FAR2, FBXO3, FBXO41, FGF12, FGF13, FGF14, FKBP11, FKBP1A, FKBP1B, FKBP1C, FNBP1L, FOCAD, FOXP1, FRY,
FXYD7, G3BP2, GABARAPL1, GABARAPL3, GABRA1, GABRA5, GABRB3, GABRD, GABRG2, GAD1, GAD2, GAP43, GAS7, GDE1, GLRB, GLS, GLS2, GNAL, GNAO1, GNB1, GNB5, GNG3, GNG7, GOT1, GP1BB,
GPC5, GPR6, GPR88, GRIA1, GRIA2, GRIA3, GRIN1, GRM1, GRM5, GUCA1A, GUCA1ANB-GUCA1A, GUCY1A1, GUCY1B1, HCN2, HIVEP2, HLF, HMGCR, HOMER1, HPCA, HPCAL4, HPRT1, HRAS, HRH3, HTR2C, HTR4,
ICAM5, IDS, INA, INPP4A, INPP5A, INPP5F, INSM1, IPCEF1, ITFG1, ITGB1BP1, ITPKA, ITPR1, JCAD, JPH3, KALRN, KATNB1, KCNAB1, KCNAB2, KCNB1, KCND2, KCND3, KCNF1, KCNH2, KCNIP2, KCNJ4,
KCNK1, KCNQ2, KCNV1, KIAA0513, KIAA1549L, KIF3C, KL, L1CAM, LAMP5, LARGE1, LDB2, LGALS8, LMO7, LPCAT4, LPL, LRPAP1, LRRN3, LRRTM2, LZTS1, LZTS3, MAD1L1, MAGEL2, MAN1A1, MAP2, MAP2K1,
MAPK1, MAPK9, MAPRE3, MAST3, MBNL2, MCTP1, MDH1, ME3, MEG3, MFSD2B, MIA3, MKRN1, MKRN4P, MLLT11, MMD, MME, MN1, MOAP1, MPPE1, MPPED2, MSANTD3-TMEFF1, MSH2, MXRA7, MYT1L, NAP1L2,
NBEA, NCAN, NCDN, NDRG4, NDST3, NECAP1, NEDD4L, NEFH, NEFL, NEFM, NELL2, NETO2, NLGN1, NLGN4X, NLGN4Y, NMNAT2, NPAS2, NPTN, NPTX1, NPY1R, NRGN, NRIP3, NRXN1, NRXN3, NSF,
NSG1, NSG2, NTRK3, NUDT10, NUDT11, OLFM1, OPA1, OPCML, OPRK1, OSBPL8, PAFAH1B1, PAIP1, PAK5, PAK6, PCDH11X, PCDH11Y, PCDH8, PCLO, PCMT1, PCP4, PCSK1, PCSK2, PDE10A, PDE1B, PDE2A,
PDLIM7, PDP1, PDPK1, PDPK2P, PDYN, PDZD2, PEG10, PEG3, PENK, PGAP4, PGRMC1, PHACTR1, PHF24, PHLDA1, PHYHIP, PI4KA, PKP4, PLCB1, PLCL2, PLK2, PLPPR1, PLPPR4, PPFIA4, PPP1R16B, PPP1R1A,
PPP1R7, PPP3CA, PPP3CB, PPP3R1, PREPL, PRKAG2, PRKAR2B, PRKCB, PRKCD, PRKCG, PRKCH, PRMT8, PRR7, PSD, PSD3, PSMC3, PTPRN, PTPRN2, PTPRO, PTPRR, PTPRT, RAB26, RAB3A, RAB6A, RAB6C,
RAB6D, RALYL, RAP1GAP, RAP1GAP2, RAPGEF4, RARB, RASGRP1, RASGRP2, RBFOX1, RBFOX2, RBP4, RCAN2, RFK, RGS14, RGS17, RGS2, RGS20, RGS4, RGS7, RGS9, RHOBTB2, RIC8B, RIMBP2, RIMS2, RIMS3,
RIT2, RNF103-CHMP3, RNF128, RNF41, RNF6, RNFT2, ROCK2, RPH3A, RTN2, RUNDC3A, RUNDC3B, RXRG, RYR2, SACS, SCAMP1, SCG2, SCG3, SCG5, SCN1A, SCN2A, SCN2B, SCN3A, SCN3B, SEC23A, SEPTIN11,
SEPTIN5, SEZ6L2, SH3GL2, SHANK2, SIPA1L1, SLC12A5, SLC1A1, SLC1A6, SLC24A3, SLC25A12, SLC25A4, SLC4A3, SLC8A2, SLC9A7, SLITRK3, SLITRK5, SMPD3, SNAP25, SNAP91, SNN, SNTG1, SORBS2, SORCS3, SPECC1L, SPOCK3,
SPTBN2, SRD5A1, SSX2IP, ST6GALNAC5, ST8SIA3, STK26, STMN2, STYK1, SUB1, SUCLA2, SUSD4, SV2B, SV2C, SYN1, SYN2, SYNGR3, SYNJ1, SYT1, SYT5, TAC1, TAF9, TAGLN3, TBC1D9, TCAF1, TENM1,
TESC, THOC7, THY1, TMEFF1, TMEM120B, TMEM158, TMEM268, TMEM35A, TMEM45A, TMEM70, TMOD1, TMOD2, TOMM70, TPBG, TPD52, TPD52L1, TPGS2, TRA, TRAC, TSPAN13, TSPYL1, TSPYL5, TSPYL6, TTC9, TUSC3,
UBE2N, UBE2NL, UCHL1, UCHL3, ULK1, UQCRC2, UROS, USP25, VDAC1, VLDLR, VSNL1, WASF1, WIF1, XK, YPEL1, YWHAH, YWHAZ, ZMAT4, ZNF365, ZNF804A
